Vinblastine-45 uM in DMSO-Rat-Primary rat hepatocytes-1d
Rattus norvegicus, Enrichr library DrugMatrix

Set type: genes differentially expressed in rat or human cells and tissues after a compound
Resource: https://ntp.niehs.nih.gov/drugmatrix/

Up-regulated or higher (282):
Abcf1, Acta2, Alb, Ammecr1l, Ap1ar, Ap2m1, Arf4, Arfgap3, Arl2bp, Arl8b, Armcx3, Atf3, Atg101, Atp2b1, Atp6ap2, Atp6v0b, Atp6v1a, Atp6v1c1, Atp6v1f, Atp6v1h, Bag2, Bet1l, Birc2, Brd2, Bri3,
Btf3, Btg2, Btg3, Bzw1, C1qbp, Carhsp1, Cars1, Casp4, Ccdc86, Ccl2, Ccng1, Cd63, Cdkn1a, Cdv3l1, Cfl1, Chac1, Chchd4, Chmp5, Ciao2b, Cisd1, Cisd3, Cks2, Clta, Cnih4, Cnppd1,
Commd6, Copa, Cope, Cops4, Cox17, Cox5a, Creld2, Cstb, Ctsl, Cuta, Cycs, Ddx50, Dennd5a, Desi2, Dnajb9, Dnajc3, Dnase2b, Dnttip2, Dohh, Dot1l, Dph3, Eef1b2, Eif2s1, Eif2s2, Eif3g,
Eif3h, Eif4ebp1, Eif5, Emc3, Esam, Etf1, Fam98a, Fbl, Fem1b, Fen1, Fkbp11, Fkbp1a, Fosl1, Fth1, Gabarap, Gadd45a, Gar1, Gars1, Gdf15, Get4, Glmp, Glod5, Gnpnat1, Golga4, Golga7,
Gpbp1, Gpnmb, Grn, Gspt1, Gtpbp2, Hbs1l, Herpud1, Hmox1, Hspa5, Hspa8, Hspb8, Iars1, Ifrd1, Impact, Isg20l1, Jpt2, Jtb, Kansl2, Kctd9, Kdelr2, Klf4, Klf6, Lamtor1, Lamtor3, Lars1,
Lgals3, Lmbrd1, LOC100912041, Lsm8, Lypla2, Maml3, Manf, Map2k1, Mapk6, Mast4, Mat2b, Mettl16, Mrps18b, Msl2, Msmo1, Mthfd2, Mtor, Ndel1, Ndrg1, Nedd4l, Nme2, Nop53, Nop58, Npm1, Nr0b2,
Nsa2, Nsun2, Ntmt1, Nupr1, Osbp, Oser1, P4hb, Pcbp1, Pdcd2, Pdcd6, Pdia3, Pdrg1, Pelo, Pfdn2, Pgam1, Pip4p1, Plekhb2, Plk2, Plpp5, Pmm2, Pnrc1, Pole4, Polr3d, Ppa1, Ppif,
Ppp1r15a, Psat1, Psma2, Psma5, Psma6, Pts, Pttg1ip, Pum3, Rab5a, Rab5if, Rab6a, Ran, Rassf1, Rbbp6, Rbis, RGD1565157, Rheb, Rnasek, Rnf185, Rnh1, Rpl10a, Rpl12, Rpl23, Rpl29, Rpl6,
Rps10, Rps11, Rps17, Rps3a, Rps5, Rps6, Rps8, Rraga, Rsad2, S100a10, Sars1, Sdcbp, Sdf2l1, Sec11a, Sec22b, Sec23b, Secisbp2l, Serp1, Shmt2, Slc35f5, Slc38a2, Slc3a2, Slc7a1, Smim14, Son,
Spcs3, Spns1, Srsf5, Srxn1, Ssr3, Ssx2ip, Stk10, Stx5, Swi5, Taldo1, Tatdn2, Tceal9, Tcp11l2, Tecpr1, Tgoln2, Timcc, Timm10, Timm8a1, Tln1, Tmbim6, Tmed10, Tmed2, Tmed7, Tmed9, Tmem11,
Tmem248, Tmem39a, Tnfrsf12a, Tollip, Tprg1l, Tpt1, Trim27, Trir, Tsc22d2, Tuba1b, Ubald1, Ube2b, Ube2f, Ubqln1, Unc50, Uso1, Utp3, Vdac2, Wars1, Wbp2, Wdr12, Wdr45, Yae1, Yars1, Ybx1,
Yipf5, Yrdc, Zfp142, Zfp219, Zfp330, Zfp598, Zwint

Down-regulated or lower (318):
A2m, Abcb11, Abhd2, Acaa1b, Acaa2, Acadl, Acadvl, Acta1, Adi1, Adtrp, Agrn, Ak3, Akr1c14, Akr7a3, Alad, Aldh3a2, Anapc5, Apcs, Apoa1, Apoa2, Apoc1, Apoe, Arhgap8, Armc10, Asgr1,
Atp5f1a, Atp5f1c, Atp5mc2, Atp5mc3, Atp5po, Avpr1a, Baat, Bcap31, Bckdhb, Bex3, Bkgd, Bmp1, Bsg, Btbd2, C13h1orf115, C2, C3, C4bpa, C4bpb, C9, Ca3, Calm2, Calm3, Cav1, Cavin3,
Cd14, Cd1d1, Cd276, Cd302, Cdh1, Cdh17, Cfi, Churc1, Cideb, Cldn3, Clu, Cnp, Col18a1, Comt, Cp, Cpb2, Crot, Csrp1, Ctsc, Ctsf, Cxcl1, Cxcl9, Cxxc5, Cyb5a, Cyp1a2,
Cyp2c22, Cyp2c6, Dcakd, Decr1, Dhrs1, Dis3l, Dnpep, Dpp4, Dram2, Dstn, Dynll1, Dynlt3, Ebpl, Echdc2, Eci3, Ei24, Emc10, Enc1, Epcam, Ephx1, Esd, F10, F5, Fads1, Fetub,
Fgb, Flna, Furin, Gamt, Gbe1, Gc, Gclc, Glul, Gsta2, Gstm1, Gstt3, Gusb, Gypc, Hacd2, Hadh, Havcr1, Hcfc1r1, Hmga2, Hmgn1, Hnrnpa1, Hnrnpk, Hp, Hprt1, Hrg, Hsbp1,
Hsd17b6, Irf7, Itih3, Itih4, Itm2c, Khk, Pnp, Lage3, Lamp2, Lamtor2, Ldha, Ldhal1, Lhpp, LOC100910973, LOC120101643, Lrpap1, Lsr, Lurap1l, Lyplal1, Mal2, Manba, Maob, Map2k5, Mcee, Mfge8,
Mgat1, Mgat4b, Mgmt, Mgst1, Mif, Mpc1, Mpnd, Mrfap1, Mrpl16, Mrps12, Mrps16, Mrps35, Msrb1, Mtarc2, Mterf4, Myadm, Myh9, Naxe, Ndufa3, Ndufa5, Ndufaf8, Ndufb10, Ndufb5, Ndufb8, Ndufs7,
Nedd4, Nfe2l2, Ninj1, Nipsnap1, Nipsnap3a, Nit2, Nme3, Nnt, Nrep, Nsdhl, Ola1, Orm1, Oxa1l, Pabir1, Pah, Palm2akap2, Pawr, Pccb, Pdcd6ip, Pdlim1, Pdlim5, Pecr, Perp, Pfdn1, Pgap6,
Pgrmc1, Phlda3, Pigr, Pkdcc, Pkp2, Plaat3, Plbd2, Plcg1, Plg, Pmvk, Pon1, Pon2, Ppfibp1, Prdx2, Prdx4, Proc, Psma4, Psmb10, Psmb9, Psme1, Psme2, Ptgr1, Pyroxd2, Rab17, Rarres2,
Rbbp7, Rbp1, Rexo2, RGD1564906, Rhoc, Rnase4, Rnaset2, Rnf128, Rnf130, Rnls, Rnpep, Rpl10, Rpl39, Rps20, Rras, Rras2, S100a16, Sc5d, Sdhb, Sdhd, Selenbp1, Selenof, Selenop, Selenow, Serpina10,
Serpina3c, Serpina3m, Serpina3n, Serpinb9, Serping1, Sert1, Sft2d2, Sh3bgr, Slc22a1, Slc22a18, Slc25a3, Slc39a4, Slc40a1, Slc4a4, Smpd1, Snw1, Snx3, Sod1, Sod2, Sorbs1, Sorbs2, Spp2, Sptbn1, Sqor, Srd5a1,
Srsf11, St3gal6, Stap2, Stard10, Suclg1, Sult1a1, Tacr1, Tagln, Tagln2, Tes, Tgm2, Tm4sf4, Tmem14c, Tmem176a, Tmem205, Tmem223, Tmem256, Trak2, Tram1, Trap1, Tsen34, Tspan3, Tubb4b, Tubb5, Txn1,
Ube2l6, Ubl3, Ugdh, Ugp2, UGT1A6, Ugt2b15, Upb1, Uqcrc2, Urah, Urod, Vmp1, Vps25, Vtn, Wdr1, Wfdc2, Yipf1, Ywhah, Zfp36l1
